Organism: Homo sapiens
Source: Enrichr library LINCS L1000 Chem Pert
Set type: genes differentially expressed after treatment with a drug or compound
Resource: https://clue.io/

Up-regulated or higher (77):
DNAI2, AP1M2, XRCC4, ARID4A, DICER1, VPS26C, CCL18, GAA, DNASE1L1, DPM2, ENPP1, ATP2B1, CALM1, CCR9, KIF5C, HLTF, AKR1B1, NFATC3, CDC40, DNAH6, TMEM230, BCLAF1, SPAG7, CROCC, CARMIL1,
HLA-DRA, LEPR, ATXN2L, ATXN7L1, CACNG5, SLC5A6, GNL3L, CENPS, CDK17, HCN2, AOX1, ASMTL, CDC14B, ASPN, APMAP, ZNF443, CITED2, BCR, LAMP5, ZNF862, ACTB, KBTBD11, KCNN1, HTR5A, HNRNPAB,
MSX1, FFAR2, GABRB3, ZNF821, DPYSL3, APBB2, JPT2, CLEC4M, DKK3, SH3BP5, CHD8, ACKR4, HOMER2, HTR3A, BNIP3, UTP14A, CIB2, ACSF2, FGF5, DGAT1, HLF, HEBP1, CD244, BAHCC1, ACSL1,
BLM, CLN8

Down-regulated or lower (72):
- ABCC6 (ATP binding cassette subfamily C member 6)
- ABCC8 (ATP binding cassette subfamily C member 8)
- ABCE1 (ATP binding cassette subfamily E member 1)
- ABI2 (abl interactor 2)
- ABR (ABR activator of RhoGEF and GTPase)
- ADRB3 (adrenoceptor beta 3)
- ALDOA (aldolase, fructose-bisphosphate A)
- ANKRD12 (ankyrin repeat domain 12)
- APOA1 (apolipoprotein A1)
- BMP15 (bone morphogenetic protein 15)
- CACNA1I (calcium voltage-gated channel subunit alpha1 I)
- CAPN1 (calpain 1)
- CASKIN2 (CASK interacting protein 2)
- CBFA2T2 (CBFA2/RUNX1 partner transcriptional co-repressor 2)
- CCNC (cyclin C)
- CD81 (CD81 molecule)
- CDC16 (cell division cycle 16)
- CDC27 (cell division cycle 27)
- CDK10 (cyclin dependent kinase 10)
- CEP57 (centrosomal protein 57)
- CFLAR (CASP8 and FADD like apoptosis regulator)
- CHRNA5 (cholinergic receptor nicotinic alpha 5 subunit)
- CLN3 (CLN3 lysosomal/endosomal transmembrane protein, battenin)
- CLUL1 (clusterin like 1)
- COMT (catechol-O-methyltransferase)
- COPS7B (COP9 signalosome subunit 7B)
- COPZ1 (coat protein complex I subunit zeta 1)
- CXCL2 (C-X-C motif chemokine ligand 2)
- DLC1 (DLC1 Rho GTPase activating protein)
- DR1 (down-regulator of transcription 1)
- DRD1 (dopamine receptor D1)
- DUSP4 (dual specificity phosphatase 4)
- ECEL1 (endothelin converting enzyme like 1)
- EFCAB11 (EF-hand calcium binding domain 11)
- EP300 (EP300 lysine acetyltransferase)
- EPAS1 (endothelial PAS domain protein 1)
- EPS15 (epidermal growth factor receptor pathway substrate 15)
- GINS3 (GINS complex subunit 3)
- GNG5 (G protein subunit gamma 5)
- GTF2E2 (general transcription factor IIE subunit 2)
- HOXB8 (homeobox B8)
- ICAM3 (intercellular adhesion molecule 3)
- IGFBP1 (insulin like growth factor binding protein 1)
- IPO13 (importin 13)
- IPO7 (importin 7)
- KCTD12 (potassium channel tetramerization domain containing 12)
- L1CAM (L1 cell adhesion molecule)
- MAP2K2 (mitogen-activated protein kinase kinase 2)
- MEIS3P1 (Meis homeobox 3 pseudogene 1)
- MIIP (migration and invasion inhibitory protein)
- MT1G (metallothionein 1G)
- MTMR7 (myotubularin related protein 7)
- NBR1 (NBR1 autophagy cargo receptor)
- NCR3 (natural cytotoxicity triggering receptor 3)
- NPEPL1 (aminopeptidase like 1)
- NR2E3 (nuclear receptor subfamily 2 group E member 3)
- NR4A3 (nuclear receptor subfamily 4 group A member 3)
- OXCT1 (3-oxoacid CoA-transferase 1)
- PPP1R14B (protein phosphatase 1 regulatory inhibitor subunit 14B)
- PRKCI (protein kinase C iota)
- PSMD10 (proteasome 26S subunit, non-ATPase 10)
- PVR (PVR cell adhesion molecule)
- REEP4 (receptor accessory protein 4)
- RNPS1 (RNA binding protein with serine rich domain 1)
- RPA1 (replication protein A1)
- RREB1 (ras responsive element binding protein 1)
- SASH3 (SAM and SH3 domain containing 3)
- TBXA2R (thromboxane A2 receptor)
- TMEM258 (transmembrane protein 258)
- TOP2A (DNA topoisomerase II alpha)
- TRAM2 (translocation associated membrane protein 2)
- XK (X-linked Kx blood group antigen, Kell and VPS13A binding protein)

Gene list: CPC014 HEPG2 6H-s1176-10.0
